Silenced gene: ZNF165
Species: Homo sapiens
Database: CM4AI KOLF21J CRISPRi Gene Perturbation Atlas, Harmonizome

Up-regulated genes (216):
PDE1B, OVOL3, IGIP, INSL6, NOTCH2NLR, TTLL8, SLC10A4, GPR143, IL37, DNTT, KIAA1614, ZMYND12, MYBPC3, SAP30BP, GABRR3, ISLR, TRIM46, RAB1B, PSMC3IP, FBXO47, CABP7, FOXA2, EDN1, SPMIP3, NTRK2,
SERINC5, EDN2, WFDC6, C8orf90, MPL, SYNGR4, CHD7, CLDN9, TMPRSS11F, FNDC8, ZPLD1, ZCCHC12, SP6, PARVG, GIMAP4, TMPRSS13, WEE2, LOC124903372, CENPF, HLA-DMB, LOC122539214, NARS2, CCDC78, EXOC1L, ABCG5,
CCDC74B, SEPTIN14, ADRA1A, C2CD2L, UTS2R, RAI2, ZNF431, SMAD5, B4GALNT2, FCN1, LRG1, VPS72, PIK3C2G, IFTAP, SCN10A, PLCXD3, CHN2, CLCA1, SCIN, C19orf67, CLEC19A, VEGFD, ABCA9, CLRN2, ZC2HC1B,
BCL2L15, SHANK2, SDSL, TM4SF18, RHCE, CEP15, ALPK2, TMIGD1, SLC22A7, NOTUM, PCDHGA9, ZNRF1, DRD2, FGF21, PRDM7, ITIH4, SLC6A12, EDNRA, SLC30A8, MYEOV, C3orf22, PCDHA10, NUTM2F, RET, CLIC2,
PCDHGA4, MAG, SOWAHB, ATP12A, NDST4, PRCP, OR10G3, SUPV3L1, CT55, SPACA3, HTRA4, HMGCLL1, CCSER1, NLRP5, HIGD1C, LHX6, MYH4, BRICD5, ETV2, CORIN, MCC, CRYBA1, ERLN, UCN, MAP7D3,
LPA, ZNF774, ZNF575, PCDHGB4, SIK3, ACTA1, PLP2, FAM162A, P2RY6, RPL3L, RERGL, LYVE1, KCNU1, NEUROD2, APOBEC3H, ACSS2, PSD2, NOP56, MYBPC1, CDSN, HELQ, CD93, TGM2, CORO1C, ASB11,
FNDC9, GABRA4, TRPC5OS, SERPINB7, IRX1, SH2D7, MAP3K4, FOXC2, TMIGD3, DRD3, HNF1B, AKR7A3, ENTPD8, GPR158, CSMD3, MAP3K9, TALDO1, OR56A3, TMEM88, SUN3, GCOM1, CELF6, OR2L2, TAF4, GOLGA8N,
TBC1D21, CYP4A22, EGR4, SAA4, MFAP4, DYTN, NT5DC4, ABCD2, DDX56, ZDHHC17, PDCD1, APEH, PARD6A, WNT10B, CLXN, ANKS1B, CHRM1, MYCT1, RGS21, LDHC, ETV4, SPINK14, ABCA7, RAB36, PRSS54,
KLHDC1, HCFC2, PHF24, SESN3, STING1, LCP2, CST1, MYZAP, GREB1, LHX5, ASB9, PCDHA7, ZNF80, BANP, IDH3B, TTPA
